astemizole
Homo sapiens, DSigDB

Evidence: expression signature from Connectivity Map microarrays

Down in HL60 cells (3):
CCR2, LINC00273, YLPM1

Up in HL60 cells (51):
BCL6 BTG2 C3AR1 CCL20 CCL3 CCL3L1 CCL3L3 CCL4 CD58 CXCL8 CYP51A1 DHCR7 DUSP4 ENPP2 FTH1 FTH1P5 GBP2 GPNMB HMGCR HMGCS1 IER3 IFI30 INSIG1 LGALS3 LRRD1
LYSET MAFF MSMO1 MT1E MT1F MT1G MT1H MT1HL1 MT1P3 MT1X MT2A NEU1 NFKBIA PDGFA PIK3R2 RALGDS RGS1 RGS2 SAT1 SC5D SEC24D SGK1 SLC39A8 SPP1 SQSTM1
TNFAIP6

Down in MCF7 cells (1):
CCNE2

Up in MCF7 cells (173):
AKIP1, ANXA1, ARC, AREG, ARL14, ASNS, ATF3, BCL6, BHLHE40, BIRC3, BTG1, CCL5, CCNG2, CCNL1, CD55, CEBPB, CHAC1, CLCN6, CLK1, CYP1A1, DDIT3, DDIT4, DDX60, DLX2, DNAJB9,
DNAJC12, DUSP1, DUSP10, DUSP4, DUSP5, EFNA1, EGR1, EGR2, EGR3, EGR4, ETS2, ETV5, FAM117A, FOS, FOSB, FOSL1, FOXO3, FOXO3B, GADD45A, GADD45B, GDF15, GEM, GTPBP2, H2AC18, H2AC19,
H2AC4, H2AC7, H2AC8, H2BC10, H2BC17, H2BC21, H2BC4, H2BC6, H2BC7, H2BC8, H3C1, H3C10, H3C11, H3C12, H3C2, H3C3, H3C4, H3C6, H3C7, H3C8, H4C1, H4C11, H4C12, H4C13, H4C14,
H4C15, H4C16, H4C2, H4C3, H4C4, H4C5, H4C6, H4C8, H4C9, HBEGF, HBP1, HERC5, HERPUD1, HMGCR, HMGCS1, HSD17B7, HSPA5, ICAM1, IDI1, IER2, IER5, IFIT1, IFIT2, IFIT3, IL21R,
INHBE, INSIG1, IRF1, IRS2, ISG20, JUN, JUNB, JUND, KLF10, KLF2, KLF4, KLF6, KLHL24, LDLR, LIF, LPIN1, MAFF, MAP1B, MAP1LC3B, MBNL2, MSMO1, MT1F, MT1G, MT1H, MT1HL1,
MT1P3, MT1X, MT2A, MVD, NCALD, NEDD9, NFIL3, NFKBIA, NR4A1, NR4A2, NR4A3, NUAK2, NUPR1, OASL, PHLDA1, PMAIP1, PNRC1, PPP1R15A, RCAN1, RELB, RGS2, RIGI, RND1, SAT1, SEC24D,
SERPINA3, SLC1A4, SLC2A6, SLC30A1, SLC7A11, SLCO4C1, SOX9, SQLE, SQSTM1, TGIF1, TIPARP, TNFAIP3, TNFRSF10B, TRIB1, TRIB3, TRIM2, TSC22D3, TXNIP, VEGFA, WIPI1, ZBTB10, ZFP36, ZNF165

Down in PC3 cells (5):
- MCM10 (minichromosome maintenance 10 replication initiation factor)
- CCNE2 (cyclin E2)
- CDC7 (cell division cycle 7)
- LMNB1 (lamin B1)
- HIPK2 (homeodomain interacting protein kinase 2)

Up in PC3 cells (102):
INSIG1, NUPR1, ZC3HAV1, H2AC7, FOS, NFKBIA, MANF, IL6, H3C11, HYOU1, CEBPB, CEBPG, HERPUD1, GDF15, MT1M, CXCL3, TNFSF15, MT1F, DDIT4, SMOX, HSPA5, ZNF165, SQSTM1, PCK2, WIPI1,
PSAT1, CTH, RGS4, CDKN1A, MT1X, H3C2, KLHL24, SEC24D, GK, EGR1, DDIT3, OASL, ARG2, TRIB3, ATF3, H3C8, DUSP1, RND3, CXCL2, S100P, CCNA1, ISG20, JUND, IRS2, STC2,
IFIT3, H3C12, TSPYL2, SAT1, SLC7A5, IL33R, H3C1, SLC3A2, NPC1, H3C6, PPP1R15A, KLF6, SLC30A1, CXCL8, JUP, HSP90B1, CD55, PTGS2, SLC1A4, NIBAN1, TMEM50B, LDLR, HMOX1, ZFP36, H3C3,
GPRC5A, DUSP5, DNAJB9, TNFAIP3, NFIL3, ATF4, KRT17, ZNF804A, HSPA6, H3C4, IFIT2, SDF2L1, AGR2, GADD45B, SLC7A11, PMAIP1, CHAC1, LARP6, H3C7, ARHGEF2, ARC, CCNG2, FICD, GEM, H3C10,
ASNS, AARS1
